# CPC013 ASC 24H-BRD-K74133369-10.0

Organism: Homo sapiens
Source: Enrichr library LINCS L1000 Chem Pert
Set type: genes differentially expressed after treatment with a drug or compound
Resource: https://clue.io/

Up-regulated or higher (69):
- AKAP13 (A-kinase anchoring protein 13)
- ALOX5AP (arachidonate 5-lipoxygenase activating protein)
- ANP32A (acidic nuclear phosphoprotein 32 family member A)
- APBB2 (amyloid beta precursor protein binding family B member 2)
- APEH (acylaminoacyl-peptide hydrolase)
- ARFIP2 (ARF interacting protein 2)
- ASGR1 (asialoglycoprotein receptor 1)
- ASRGL1 (asparaginase and isoaspartyl peptidase 1)
- BCR (BCR activator of RhoGEF and GTPase)
- C5 (complement C5)
- CCL25 (C-C motif chemokine ligand 25)
- CDH3 (cadherin 3)
- CDHR1 (cadherin related family member 1)
- CHRNA9 (cholinergic receptor nicotinic alpha 9 subunit)
- CPA4 (carboxypeptidase A4)
- DAPK1 (death associated protein kinase 1)
- DCAF10 (DDB1 and CUL4 associated factor 10)
- DLEU2 (deleted in lymphocytic leukemia 2)
- E2F2 (E2F transcription factor 2)
- EPS8 (EGFR pathway substrate 8, signaling adaptor)
- ERLIN1 (ER lipid raft associated 1)
- FAM13B (family with sequence similarity 13 member B)
- FERRY3 (FERRY endosomal RAB5 effector complex subunit 3)
- GABRA3 (gamma-aminobutyric acid type A receptor subunit alpha3)
- GAR1 (GAR1 ribonucleoprotein)
- GREM2 (gremlin 2, DAN family BMP antagonist)
- GRID2 (glutamate ionotropic receptor delta type subunit 2)
- GUCY1B1 (guanylate cyclase 1 soluble subunit beta 1)
- GYS1 (glycogen synthase 1)
- H2BC8 (H2B clustered histone 8)
- HLA-C (major histocompatibility complex, class I, C)
- HSD17B11 (hydroxysteroid 17-beta dehydrogenase 11)
- IFT74 (intraflagellar transport 74)
- ITGB3 (integrin subunit beta 3)
- JUN (Jun proto-oncogene, AP-1 transcription factor subunit)
- KXD1 (KxDL motif containing 1)
- MVB12B (multivesicular body subunit 12B)
- NOP14-AS1 (NOP14 antisense RNA 1)
- NPBWR2 (neuropeptides B and W receptor 2)
- NR2F6 (nuclear receptor subfamily 2 group F member 6)
- NRIP1 (nuclear receptor interacting protein 1)
- NUBP2 (NUBP iron-sulfur cluster assembly factor 2, cytosolic)
- NUSAP1 (nucleolar and spindle associated protein 1)
- PDE4DIP (phosphodiesterase 4D interacting protein)
- PKLR (pyruvate kinase L/R)
- PMP22 (peripheral myelin protein 22)
- PMPCA (peptidase, mitochondrial processing subunit alpha)
- PNLIPRP2 (pancreatic lipase related protein 2 (gene/pseudogene))
- PRKAG2 (protein kinase AMP-activated non-catalytic subunit gamma 2)
- PROS1 (protein S)
- PTK2B (protein tyrosine kinase 2 beta)
- RARB (retinoic acid receptor beta)
- RBM15B (RNA binding motif protein 15B)
- RFC2 (replication factor C subunit 2)
- SEC22B (SEC22 homolog B, vesicle trafficking protein)
- SLC27A3 (solute carrier family 27 member 3)
- SMC1A (structural maintenance of chromosomes 1A)
- ST3GAL6 (ST3 beta-galactoside alpha-2,3-sialyltransferase 6)
- STK10 (serine/threonine kinase 10)
- THY1 (Thy-1 cell surface antigen)
- TMED10 (transmembrane p24 trafficking protein 10)
- TRIM13 (tripartite motif containing 13)
- TUBB6 (tubulin beta 6 class V)
- UBQLN2 (ubiquilin 2)
- UCP3 (uncoupling protein 3)
- WASHC3 (WASH complex subunit 3)
- WNT7A (Wnt family member 7A)
- WSB2 (WD repeat and SOCS box containing 2)
- ZSCAN18 (zinc finger and SCAN domain containing 18)

Down-regulated or lower (52):
ZNF148, NMRK1, OPLAH, IDH2, PPIL2, PTPN6, HTR5A, IARS2, GRN, ERAL1, CASP7, ZSCAN16, DHX15, RETREG2, EID1, COLGALT2, HELZ, MSH6, GHR, SHC1, OLFML2B, FEV, ABI2, CNTNAP1, ZZEF1,
CAPNS1, ZSCAN12, BLOC1S1, RUVBL1, AMACR, ABCC6, TENT4A, ABCF3, BHLHE40, DEK, GADD45B, DEXI, CDO1, HAUS7, ZYX, SLC35F6, ASIC2, GP6, GOLGA2, AP3S2, DDX27, ACAT2, COPZ2, NALF2, ABL1,
PLEKHJ1, EPM2A
